Organism: Homo sapiens
Source: Enrichr library LINCS L1000 Chem Pert
Set type: genes differentially expressed after treatment with a drug or compound
Resource: https://clue.io/

Up-regulated or higher (59):
DACH1 AOC1 RBP4 EMX2 EEF1A2 CCL20 ATF3 QPCT CDC42BPA NEFL HERC5 SPON1 SLC1A4 TCIM SST GPC3 NPY1R COXFA4L2 PTPRN2 TRIB2 EGR1 ITM2C EGR3 EDNRB FXYD2
CXCL8 FUCA1 PECAM1 MMP10 AGT IFI44 PRKCH VWF FOLR1 GDF15 TBX2 TSPAN13 HBB ASRGL1 DPP4 MEOX2 ALDH1A2 PLA1A UGT2B28 ACKR3 MYH10 IL1B IL13RA2 CREM TSPAN8
BCL2A1 REG3A GGT1 ISG15 PECR CYP1B1 NR2F2 LGR5 FOSB

Down-regulated or lower (46):
ARL4C NET1 CBR3 KIF18B MYBL1 PLK1 CANT1 SOCS5 AMIGO2 MARCKS TFF3 CCNE2 KRT5 IKBKE TXNIP CXCL9 SAP30 S100A14 ARID5B AURKA HOXA5 JUN CITED2 WEE1 SULF1
EFEMP1 THAP11 CXCL12 KLHL9 RGS2 DDIT4 LMNB1 TFAP2A AKR1B10 FZD7 EFS AURKB PDGFRA CDCA4 CCNF PSRC1 CCNA2 PLAU POSTN KIFBP ADO

Gene list: LJP006 HME1 3H-PHA-793887-0.37
